# LJP007 PC3 24H-NVP-BGT226-0.37

Organism: Homo sapiens
Source: Enrichr library LINCS L1000 Chem Pert
Set type: genes differentially expressed after treatment with a drug or compound
Resource: https://clue.io/

Up-regulated or higher (92):
MET, IRS2, MTA1, MARCHF6, TBX3, CCNG2, MLPH, GPX3, SIRT3, RAPGEF2, MGLL, IGF2BP3, CDK19, HBP1, GULP1, CDKN2A, SEMA3B, SQSTM1, EPCAM, DDX21, TFPI, ZNF331, TMEM63A, MARCKS, PILRB,
EGFR, VAT1, NR1D2, JAG1, FIS1, ATP9A, ABCC3, STK39, MGAT4B, TM4SF1, IDUA, PERP, FAM50A, CEACAM6, PLPP2, VAMP2, CPB1, IDS, AREG, PROM1, PDCD4, RB1CC1, MAFF, KRT7, PLCB4,
GRN, PDLIM5, TXNIP, IL7R, ADGRG6, GGA1, PIK3IP1, FMO2, SEMA3C, ZBTB38, BICC1, PRSS23, IRS1, LBH, SELENOP, P4HTM, PGGHG, CCN2, ITGA3, YPEL5, GPNMB, LAMA3, F2RL1, STX1A, CX3CL1,
TIMP3, AAMDC, SERINC3, HOXA5, SLC16A6, TPP1, SPATA20, SLC1A1, NPC1, PIK3R1, DUSP1, SAT1, MAN2A1, USP25, XIST, LDOC1, TRAM1

Down-regulated or lower (86):
ARPP19, SERPINE2, EMP2, EZH2, MCM6, TUSC3, CCND2, PCLAF, TSPAN7, MLLT11, HELLS, FEN1, MCM10, GCH1, S100A10, ACAA2, CCNA2, UCHL1, GATM, TYMS, CENPU, PGK1, TFDP1, PNP, SFN,
CDC6, SLC16A1, ASF1B, RGS2, MYCBP, RFC2, RRM2, HILPDA, CDK4, SLC16A3, LMNB1, H2BC8, PLA2G2A, MCM3, IDH2, H4C3, PAICS, PBK, RAD51AP1, PLOD2, CBR1, CDK1, POLE2, TK1, ITM2A,
TMPO, S100A9, CHSY1, PSMA4, GINS1, FABP5, BNIP3, RFC3, PSMB2, CDC7, MCM2, MELK, ACOT7, STMN1, MYBL2, PHGDH, IFITM3, PPP1R3C, MAD2L1, PKIA, PSAT1, MCAM, TSPYL5, TFF3, FANCI,
PRIM1, ATAD2, PCP4, CCNE2, GINS2, PRDX2, DTL, SUV39H1, DSCC1, AK4, SKP2
